Gene list: CPC014 HT29 6H-BRD-K50140147-10.0
Species: Homo sapiens
Database: Enrichr library LINCS L1000 Chem Pert
Set type: genes differentially expressed after treatment with a drug or compound
Resource: https://clue.io/

Up-regulated or higher (25):
- ADCYAP1 (adenylate cyclase activating polypeptide 1)
- ANKRD12 (ankyrin repeat domain 12)
- ANXA2P1 (annexin A2 pseudogene 1)
- ANXA2P2 (annexin A2 pseudogene 2)
- ATP2C1 (ATPase secretory pathway Ca2+ transporting 1)
- ATXN2L (ataxin 2 like)
- BIRC2 (baculoviral IAP repeat containing 2)
- C5 (complement C5)
- CAPN1 (calpain 1)
- CAPN10 (calpain 10)
- CAPN9 (calpain 9)
- CASKIN2 (CASK interacting protein 2)
- CCND2 (cyclin D2)
- CFH (complement factor H)
- CYP1A2 (cytochrome P450 family 1 subfamily A member 2)
- EP300 (EP300 lysine acetyltransferase)
- ERLIN1 (ER lipid raft associated 1)
- HIGD2A (HIG1 hypoxia inducible domain family member 2A)
- IDUA (alpha-L-iduronidase)
- ITGB6 (integrin subunit beta 6)
- PGRMC1 (progesterone receptor membrane component 1)
- PYY (peptide YY)
- TAX1BP1 (Tax1 binding protein 1)
- TG (thyroglobulin)
- TMPRSS3 (transmembrane serine protease 3)

Down-regulated or lower (44):
- AGFG2 (ArfGAP with FG repeats 2)
- AIF1 (allograft inflammatory factor 1)
- ARF1 (ARF GTPase 1)
- C2 (complement C2)
- CALU (calumenin)
- CCL4 (C-C motif chemokine ligand 4)
- CCPG1 (cell cycle progression 1)
- CDH5 (cadherin 5)
- CDH6 (cadherin 6)
- CEP57 (centrosomal protein 57)
- CHD9 (chromodomain helicase DNA binding protein 9)
- COBLL1 (cordon-bleu WH2 repeat protein like 1)
- CSH1 (chorionic somatomammotropin hormone 1)
- DOT1L (DOT1 like histone lysine methyltransferase)
- DPP6 (dipeptidyl peptidase like 6)
- EDA (ectodysplasin A)
- EED (embryonic ectoderm development)
- EIF4EBP1 (eukaryotic translation initiation factor 4E binding protein 1)
- FAM153A (family with sequence similarity 153 member A)
- FASTKD2 (FASTK mitochondrial RNA regulator 2)
- FGF5 (fibroblast growth factor 5)
- FPGT (fucose-1-phosphate guanylyltransferase)
- G3BP1 (G3BP stress granule assembly factor 1)
- GABRE (gamma-aminobutyric acid type A receptor subunit epsilon)
- GAD1 (glutamate decarboxylase 1)
- GART (phosphoribosylglycinamide formyltransferase, phosphoribosylglycinamide synthetase, phosphoribosylaminoimidazole synthetase)
- GAS2 (growth arrest specific 2)
- GNA11 (G protein subunit alpha 11)
- HDAC6 (histone deacetylase 6)
- HLA-DRA (major histocompatibility complex, class II, DR alpha)
- LINC01565 (long independently transcribed non-coding RNA 1565)
- LPGAT1 (lysophosphatidylglycerol acyltransferase 1)
- MRPL19 (mitochondrial ribosomal protein L19)
- NCK2 (NCK adaptor protein 2)
- NUP133 (nucleoporin 133)
- PTPRK (protein tyrosine phosphatase receptor type K)
- RFC2 (replication factor C subunit 2)
- RXYLT1 (ribitol xylosyltransferase 1)
- SH3BP5 (SH3 domain binding protein 5)
- SMNDC1 (survival motor neuron domain containing 1)
- TCERG1 (transcription elongation regulator 1)
- TNIP1 (TNFAIP3 interacting protein 1)
- UBE3C (ubiquitin protein ligase E3C)
- ZMYM2 (zinc finger MYM-type containing 2)
